Organism: Homo sapiens
Source: Harmonizome dataset CMAP Signatures of Differentially Expressed Genes for Small Molecules
Set type: small molecule perturbation
Association: gene-small molecule associations by differential expression of gene following small molecule perturbation
Measurement: gene expression by microarray

Increased expression (100):
ADAM15, ANAPC5, ARC, ARHGDIA, ARHGEF12, ASRGL1, ATG13, BBOF1, BCKDHA, BMP1, BRD4, C3, CA5BP1, CALR, CCPG1, CDKN1C, CLCN4, CLSPN, CLTB, CNPY3, CORT, CS, CSNK1E, CUL5, CXCL2,
DNASE1L1, DYNLRB1, EGR1, ERCC2, FADS2, FCMR, FH, FLOT1, FN3KRP, GABARAPL1, GABBR2, GADD45B, GAMT, GCAT, GLRX3, GOSR2, GPX4, H2AC8, H2BC8, HTT, IFI30, IL6, JUNB, KLK6, KRT6A,
KRT6B, KRT8P12, LPCAT3, LSM4, MAOA, MED16, MMP1, MOSPD3, MYLK, NMB, NRSN2, NSD2, PCBP4, PDHA1, PDS5A, PI3, PIK3CD, PLEKHB1, PLEKHJ1, PLXNA1, POMT2, PRRG4, PSMB2, QSOX1, RAB40B,
RAC2, RFNG, RNPEPL1, RPL23, RPL37A, SAT1, SDF4, SEC14L2, SERPINE1, SH3BP2, SNTA1, SSH3, ST6GAL1, STOM, SULT2B1, TGFB3, TKFC, TNNI3, TPMT, TRIM29, UBE2D4, UBTD1, URI1, VAMP2, ZMAT5

Decreased expression (100):
ADNP ADRB2 ANKRD49 BAG3 BCAR3 BORA BTG1 BYSL CBR3 CDCA4 CHD1 CLP1 COIL CSTF2T CTCF DKK1 DNAJB1 DUSP4 DUSP6 E2F6 EFNA4 EPM2AIP1 ERCC6L FADD FASTKD5
FBXO34 FEN1 FZD2 GSPT2 GTF2B H1-0 HAS2 HIRA HJURP HMGXB4 HNRNPF ID1 IFIT1 IMP3 IP6K2 JMJD1C KBTBD2 KIFC1 KMT5B LEMD3 LOC100272216 MAD2L1BP MED17 MGA MPHOSPH10
MRTFB NDC80 NFE2L2 NKRF OXSM PDP1 PLEKHF2 PLK2 POP1 PPM1D PTRH2 RANBP6 RBM15 RBM4B RDH14 RGS2 RIOX1 RIPK4 RND3 RNF113A RNF139 RNF4 RRS1 RSBN1 SEC24B
SLC38A2 SMG8 SOX9 SPRY1 SPRY2 TBCC TBX3 TCEAL1 TENT5A TGIF1 TIPARP TOB1 TRIB1 TSPYL5 TYW2 UTP3 VANGL1 ZBED5 ZC3H4 ZNF12 ZNF217 ZNF281 ZNF443 ZNF672 ZNF7

Set: GW-8510-7085
